# Store Ca2 Soce Ameloblast GSE93655 1

Organism: Mus musculus
Source: Enrichr library RNAseq Automatic GEO Signatures Mouse
Set type: genes differentially expressed between conditions of a GEO RNA-seq study

Up-regulated or higher (250):
Eng, Prkab2, Sema4c, Pxdc1, Kcnn4, Gm14219, Prr9, Galnt6, Hpse, Pi4k2b, Kcnab2, Hrh1, Arid5a, Lsr, Slc9d1, Plb1, Speer1j, Mthfd2, Mesp2, Dpysl3, Ca6, Schip1, Gm6158, Gpr153, Dtx4,
Sytl2, Mmp11, Rcan1, Smoc1, Galm, Tcfl5, Ube2ql1, Chrna5, Odaph, Tcim, Gm3488, Hes6, Plbd1, Rhof, Alx1, Speer1d, Pik3ip1, Odc1, Cnn2, Kit, Mcm5, Gfra2, Gfra3, RP24-267I21.3, Speer1c,
Gjb2, Plvap, Zim1, Mical1, Efhd2, Hpcal1, Olfm2, Ccn2, Egr3, D430019H16Rik, Chrna10, Slc7a8, Cops9, Supt3, Fam110a, AI467606, Smoc2, Stra6, Slc16a7, Vav3, Akap12, Creg2, Prrx2, Mgmt, Suclg2,
Grb10, Megf10, Ackr3, Sntb1, Igfbp7, Kcnj15, Myl12b, Tbc1d7, Dtna, Tor3a, Ptprm, Cavin2, Speer1h, Phactr1, Lgals9, Insyn2b, Tph1, Speer1g, Abcc4, Nrxn1, Emb, Qrfp, Kansl3, Speer1k, Col18a1,
Lypd3, Lrrc1, Best1, Dusp2, Sh3bp5, Uchl1, Lrpap1, Igf1, Smco4, Gm6465, Gm3512, Ctxn1, Acot7, Tmem179, Zfand4, Vasn, Htra4, Cdc20, Mras, Bzw2, Hrh2, Fads3, D7Ertd443e, Inhba, Parl,
Trp53i11, Cybrd1, Ccdc102a, Mfsd2a, Slc39a2, Sidt1, Adamtsl3, Hdgfl3, Gadd45g, Sct, Efna2, Slc52a3, Nbeal2, G0s2, Flywch2, Tmem119, Amdhd1, Tmem204, Stab1, Oasl2, Pycard, Loxl2, Bag5, Spsb4, Creb3l1,
Il1f10, Col5a3, Blnk, Itgae, Marcks, Dio3, Egflam, Wnt5b, Gm3373, Emcn, Pdgfrl, Rpia, Xpnpep1, Cgref1, Sdc3, Dusp6, Cd40, Gdf1, Cnn1, Maged2, Kazn, Sh3kbp1, Haspin, Ccdc80, Slc25a1,
Cys1, Dcaf4, Hbegf, Plekha2, Dap, Gm8976, Gpr155, Chd5, Bmp4, Actr1b, Errfi1, Spon2, Bdh2, Has1, Tap2, Fndc1, Vkorc1, Slc25a10, Phlda1, Abca13, Efemp2, Nrxn2, Optn, Rras2, Nudt11,
Mall, Ccdc12, Stc1, Col13a1, Insc, Alx3, Cbln1, Tmsb10, Pcdh1, Cyb5a, Qpct, Fscn1, Sema7a, Prkch, Tmem215, Mrgpre, Csdc2, Apln, Adcy3, Bean1, Sfxn1, Hap1, Fibcd1, Ret, Gucy2c,
Hmga2, Lgals1, Cbr3, Wtip, Med10, Mgam, Cnnm4, Islr2, Speer1f, Nans, Tnmd, Dapl1, Fxyd4, Htatip2, Rnf149, Grhl1, Mkx, Tex11, Sulf2, Lrat, Vstm4, Paqr4, Selenom, Hcfc1r1, Arl14ep

Down-regulated or lower (250):
Abca5, Abca7, Abcc1, Abtb2, Adamtsl5, Adora2b, Afap1l2, Agfg1, Ago2, Ahctf1, Ahnak, AIM1, Ankhd1, Ankrd12, Anxa2, Aqr, Arap2, Arfgef3, Arhgap42, Atg2a, Atm, Atp1b1, Atp2b4, Auts2, AW549877,
Banp, Bcor, Bglap2, Bglap3, Bicd1, Bmal2, Bmp2k, Brpf3, Ca3, Casz1, Ccnl2, Cdc14a, Cdh23, Cep85l, Cer1, Ch25h, Chml, Chordc1, Clasp1, Cldn17, Cmtm4, Cntn4, Col17a1, Cpsf6, Crem,
Cyp2s1, D930020B18Rik, Dct, Dhrs1, Dmxl2, Dnai2, Dock4, Dock8, Dsc2, Dsg1a, Dsg1b, Dsp, Dst, Eda, Emsy, Endod1, Erbb2, Erbb3, Esrp2, Exph5, Fam120c, Fat3, Fhip1b, Frem2, Fry,
Gan, Gjb6, Gls, Gm10039, Gm14137, GM17615, Gm28527, Gm29397, Gm29609, Gm6793, Gm7367, Gm7901, Golga1, Gpr35, Gsn, H2ac18, H3c14, Heatr1, Hipk2, Hmga1, Hyal1, Ift80, Ikzf2, Iqgap2, Itgb7,
Itgb8, Jag1, Jarid2, Kbtbd8, Kcng2, Kcnmb2, Khnyn, Kif19a, Kif1b, Kmt2a, Krit1, Krt10, Krt14, Krt16, Krt27, Krt42, Krt5, Krt6a, Lad1, Tbx1, Lmo7, Luc7l, Luc7l2, Ly6g6c, Ly6g6e,
Map3k20, Marf1, Mdc1, Mdm4, Mdn1, Med12, Mink1, Atr, Mtcl2, Mycbp2, Nav3, Neto2, Nfat5, Nhlrc2, Nod1, Nop56, Notch1, Nr4a3, Nsmaf, Nup160, Ocln, Oga, Pam, Pan3, Panx2,
Parp4, Pclo, Pcnt, Pdcd11, Pds5b, Pgap1, Ggt1, Pgm5, Phip, Phka2, Piezo1, Pitpnm3, Pitx2, Plce1, Plec, Pof1b, Prima1, Ptpdc1, Qser1, Rabggta, Rbm12b2, Rbm15, Rbm33, Rc3h1, Reep1,
Rev3l, Rgma, Rgs2, Ric1, Rictor, Rmi2, Rnf141, Rnf144b, Rnpc3, RP24-78F23.1, Rptn, Scai, Scd3, Scpppq1, Sdk2, Sec14l4, Serpina3n, Setd1b, Shroom3, Slc15a1, Slc1a1, Slc23a4, Slc39a10, Slc39a8, Slc40a1,
Slc6a4, Smg1, Sorbs2, Sorbs3, Sowahc, Spen, Srcap, Srpk1, St3gal1, Stim1, Stim2, Syne2, Szt2, Tbc1d2, Tbc1d4, Tex2, Thada, Tial1, Tmem200a, Tmem63c, Tmprss11b, Tmprss11g, Tnrc6a, Tppp, Tra2a,
Trak1, Trpv3, Tshz2, Tst, Ttll4, Ube2o, Ubn2, Ubp1, Usp46, Usp53, Utp20, Vit, Vps13b, Wnk4, Wnt7b, Xkr4, Ylpm1, Zbtb20, Zbtb37, Zcchc2, Zfat, Zfp169, Zfp318, Zfp398, Zfp966

Study: GSE93655
